Rotenone
Homo sapiens, Enrichr library LINCS L1000 Chem Pert Consensus Sigs

Set type: genes differentially expressed after treatment with a drug or compound
Resource: https://maayanlab.cloud/sigcom-lincs/#/Download

Up-regulated or higher (249):
ACTN4, ADAM19, ADIRF, ADK, ALB, ALCAM, ALDH1A3, ALOX5AP, ANPEP, ANXA11, ANXA3, AREG, ARHGDIA, ARHGDIB, ARHGEF40, ASAP2, ASNS, ASS1, ATP1B3, AURKA, AXL, BEX1, BTG3, C2CD2, CBS,
CCL2, CCNA2, CCNB1, CCNB2, CCND1, CCNH, CDC20, CEACAM1, CH25H, CHODL, CIB1, CLDN3, CLIC5, CLIP2, COL9A3, COTL1, CRABP2, CREM, CST7, CXCL1, CXCL2, CXCL3, CXCL6, CXCL8, DDX10,
DEPDC1, DIRAS3, DLK1, EBNA1BP2, ECI2, EFHD2, EGFR, EGR3, EPCAM, EREG, ETS2, EZR, F2RL1, FBN2, FCGBP, FERMT1, FGFR3, FHL2, FLNB, FOSL1, FSCN1, FST, FSTL1, FXYD5, G0S2,
GAL, GLIPR1, GPA33, GPM6A, GPM6B, GPR171, GPR183, GPSM2, GREM1, GSTO1, HAS2, HEPH, HIGD1A, HMG20B, HMGA1, HMGCS2, HOPX, HPCAL1, ID1, ID2, IER3, IGFBP4, IL1B, IL4R, ILK,
INAVA, ITGA5, ITGA6, JPT1, KIF14, KIF20A, KIF5B, KLF3, KLF6, KLK7, KPNA2, KRT17, KRT19, KRT23, KRT81, KYAT3, L1TD1, LAMB1, LASP1, LCN2, LEFTY1, LGALS1, LGALS4, LIF, LMNA,
LOXL2, LPXN, MAB21L2, MAGEA3, MAGEA6, MAP4K4, MAPKAPK2, MET, METTL5, MGLL, MMD, MMP3, MRPL42, MT1E, MT1F, MT1G, MT1H, MT1HL1, MT1M, MT1X, MT2A, MTIF2, MUC2, MXRA7, NCK2,
NDE1, NEBL, NEK2, NES, NETO2, NFIL3, NFU1, NPM3, NPTX1, NPTX2, NR4A2, NT5E, NUP93, OLFM4, PBK, PCCA, PCK1, PDE2A, PDGFA, PDGFRA, PFDN2, PFKP, PHLDA1, PLAT, PLAU,
PLAUR, PLK1, PNMA8A, PODXL, PPARG, PPBP, PPP1R14B, PRSS3, PSAT1, PSD3, PTGER2, PTGS2, PTX3, QPRT, RASA1, RBP4, RGCC, RGS1, RGS10, RGS4, RHBDF2, RHOBTB3, RHOC, RNASE1, RTCA,
S100A2, S100P, SATB2, SCD5, SCG5, SDC2, SEMA3B, SERPINA3, SERPINA5, SERPINB5, SERPINE1, SERPINI1, SFRP1, SH3BGRL3, SLC38A1, SMAD3, SMARCA5, SMTN, SOX4, SOX9, SPHK1, SPINT1, SPON1, SPRY2, SRGN,
STAR, TACSTD2, TBCA, TFF1, TGFBI, TGFBR3, TGIF1, THBD, THBS1, TIMM9, TIMP2, TM4SF1, TOMM34, TPM1, TPM4, TYRP1, UBE2S, UCK2, VDAC2, VEGFA, VSNL1, XYLT1, ZIC1, ZYX

Down-regulated or lower (246):
RTN3, MSH6, GCH1, RNF103, PRKRIP1, PPP1R3C, SYBU, AIM2, CYB5R1, UBE2A, UNC119B, IFI6, HSPH1, LGMN, AHR, F5, FAM13B, INSIG1, LYST, FBXO3, HELLS, ATP2A2, IRF9, CAAP1, HSPA2,
CHCHD7, CD2, NXF1, TSC22D3, SYNE1, CDC6, SFTPB, SFTPA2, ACAD8, MSMO1, RPS4Y1, PLAA, TMEM97, TYMP, IFI44, NISCH, IFI44L, EZH2, SCG2, SQLE, CST3, TRIM22, NAA16, CXCL10, MAFB,
CD163, CYP51A1, ZNF468, PHTF2, TUG1, IRS2, HSPA6, ERG28, TUFT1, SMG8, SPEN, RXRA, ZFPM2, KCTD12, CITED2, KDM5D, ZNF473, KYNU, DHCR24, COXFA4L2, TOGARAM1, SEMA4D, CRNKL1, MICB, NSDHL,
CXCL13, HPGD, FASTKD5, CEP76, KMT5B, FHL1, RPA2, DPYD, CDC45, BLCAP, GLUL, TNFAIP2, ABCB6, EFR3A, MIA3, LBH, RNMT, DNAJB1, GINS3, RIPOR2, EIF1AY, RESF1, FBXL12, CASP2, ANKRD49,
FEN1, ALDH1A1, HERC5, ADIPOR2, CADM1, ZNF432, TMX4, SMPDL3A, UBE3B, ZBED8, PGD, TRIM32, HSPA1A, HMGCS1, GPATCH2, TMED2, PCNA, PRDX4, GNA14, ANKRD10, SMCO4, DNAJB9, LAP3, CHTOP, CCL19,
AOPEP, LYN, SLC25A17, PDE10A, LPIN1, DYRK3, TOMM70, ALDH9A1, RAD51AP1, PDGFRL, MNS1, SLC9A6, IFI27, GALNT14, UBR2, TXNL4B, ROBO1, CLU, MYH10, GZMA, C1QA, PPM1D, OPN3, IGFBP2, RMI1,
P4HA2, CCNE2, ORC1, EDRF1, IDH1, CPD, SCD, TM7SF2, UPF3B, SLC37A4, HMGCR, SNX11, ACVR1B, SLC7A7, WEE1, CYB5A, SLC61A1, KBTBD4, PSAP, DERL1, ASPN, DEGS1, HERPUD1, RETREG1, TOPORS,
TXNIP, E2F8, YBX3, RAB27A, IGFBP5, DNAJA1, SLC33A1, POLE3, ZWINT, PAFAH1B1, FGL2, NPL, SFRP4, TOR1AIP1, MIS12, OSR2, MS4A6A, DEPTOR, SESN1, KMO, DHFR, DRC9, AR, TRIM68, RMND5A,
ECM2, MAOA, SC5D, UNG, PTPRM, SIGLEC1, C1R, C1S, RAE1, DAPK1, BET1, ZNF140, GSAP, SLC31A1, EIF2AK3, STAT1, ZFAND5, TFPI, SCPEP1, OSER1, ABHD4, RAD9A, MSRB1, MTCL1, SERPING1,
DEPP1, CYP1B1, DTL, SCML1, ARID4B, TNFSF10, SRPRB, BAG3, IDI1, REEP1, CXCL11, LGR5, GADD45B, CXCL9, RBM48, FAM111A, AMACR, MCTP1, ALDH3A1, RRM2, MAGT1
